Gene set: CPC006 A549 24H-mln4924-11.1
Species: Homo sapiens
Database: Enrichr library LINCS L1000 Chem Pert
Set type: genes differentially expressed after treatment with a drug or compound
Resource: https://clue.io/

Up-regulated or higher (37):
BTD KNG1 SLC5A6 CDC40 MAP3K4 ZNF83 AFM CCHCR1 HDAC6 ARL4A HLF BIRC2 ICAM1 ASB4 CARMIL1 GTSE1 ASRGL1 ATN1 ESR1 HEBP1 GTF2H3 APOE HLTF NEUROG3 RETREG2
DLEC1 CCND3 EIF4E2 ZNF821 CAPZA2 TLCD3A GRN CA4 NR1H2 DNAI2 CEP83 DENND2D

Down-regulated or lower (106):
ABCC8, ABHD6, ABI2, ACTL7A, ACTL8, ACVR2A, ADGRB1, ADGRG1, ADK, ADRB3, AGRN, AJAP1, AKT1, ALDH6A1, ALG12, APAF1, ARAP2, ARHGDIB, ASB1, ASF1A, ATP5MJ, AZGP1, BAD, BAHD1, BCAP29,
BCKDHB, BLOC1S1, BOP1, BTN3A1, CACNA1I, CASKIN2, CASP6, CCZ1, CD47, CD84, CD86, CDC14B, CDKL5, CDKN2D, CDV3, CEP104, CFLAR, CHD3, CHIC2, CLEC5A, CNIH1, COA1, COMT, COPS7B, CROCCP3,
CYP2D6, DAXX, DDX27, DEGS1, DNPH1, DPF2, DPY19L2P2, EFCAB11, EIF1AX, EIF2B3, EIF4G1, ELK1, ELK4, ELMO1, ENPP1, EPAS1, ERBB2, ETF1, EYA2, GABRR2, GFI1B, GPATCH3, GPR37L1, H2AZ2, HESX1,
IKBKB, ITGB2, ITPR1, KNOP1, KYAT3, LRRC41, LSR, MGRN1, MSH6, MYL9, NPEPL1, NQO2, NR0B1, ODAD2, OXCT1, PGGHG, PKLR, PMAIP1, PTPN21, RBM6, REEP4, RPA1, RREB1, ST6GALNAC2, STAT5B,
TADA3, TFDP1, TIMM17B, TMEM8B, UBE2L6, ZC2HC1C
